Organism: Homo sapiens
Source: Enrichr library L1000 Kinase and GPCR Perturbations
Set type: genes differentially expressed after knockdown, knockout, mutation or overexpression of the named gene
Resource: https://clue.io/

Up-regulated or higher (300):
CCN6 LRRC1 TMSB4Y SIGLEC8 MAP2K7 THAP3 MCF2 CLEC16A OR2F1 UXT NOL10 GPR137 CCT8L2 BRINP1 EPO FDXR GOLGA5 CSPG5 NPLOC4 EFHD2 XIAP HGC6.3 SSTR1 UGT2A3 GCG
DOC2B ZNF274 P2RX3 PHLDA2 MEP1B CALY LOC441204 SELL KIAA0087 S100A1 SCN2B GNG13 TTTY14 DRD2 TECTA ZMYND10 RBM10 RBMXL2 ADRA1B ZNF225 MECR DDR1-DT ABHD10 IDH2 TEP1
TEF KDM3A GMEB1 POLRMT NLGN4Y NDOR1 SLC38A6 JAK3 RASA1 CDKL5 KCNG1 LCN1 TONSL NEUROG3 MUC6 FUT5 RPL7 TRMT61A ZBTB1 MC2R OR3A2 NEIL3 WDR25 P4HB GK
MED14 IKBKG CRMP1 DNAI2 ATP5F1B MAPK4 USP27X MATK EEF1A1 WDR46 SLC10A3 GK3 CNGB1 CABP2 SMG7-AS1 MOGAT2 CACNA1E FAM76A OR7C1 DOCK5 CCDC85B CCT4 XRCC6 IL22 RPL41
ECT2 BLK RPL19 DIAPH3 NPY2R ADAM18 HMGN5 STAU1 GRIA1 SHBG SLC25A42 PCDHA9 GPR135 P2RX2 RAB35 CRACDL CTAGE11P EFNA2 OGFR TBC1D10B SLCO1A2 UPB1 LMF1 KCNC4 FOXD3
CSGALNACT2 MLLT1 IGLV6-57 DLGAP1 NEUROG2 RPA2 ELL BCL2L10 GNG7 NEUROD4 DENND5B AP2S1 GRIN1 MYO7B SERPINB3 PDIA2 STAG2 MTSS2 NTN3 TRPM8 CMKLR2 HCP5 PPIP5K1 CHD1 GPR4
RPS18 MON2 ELOVL5 FAR2 MRPS18B SIRT1 MYO5A ZNF76 CLDN11 SLC2A2 ACTR3 KCNN1 SMARCD1 GHSR TMEM94 TAB1 ZNF205 NR5A1 PIK3CG GRTP1 RPL23AP7 PKD2L2 BARX2 TUBGCP2 RPS4X
CEBPE IFNA6 LRRC3 PPIAL4A SERPINB4 NSMCE4A KCNB1 BEGAIN HOXB8 SOX18 DAGLA UBC LUZP2 HTR7 TSKS ENTPD5 KCNH6 IGHG1 PPARA ALG13 SOX2 DNPH1 RASL10A SNX15 DMD
RPL37 VPS53 FAAP24 RPS20 HCG9 RBM12B-AS1 SCRT1 ZBP1 CINP CABP1 TRMT2A GRID2 PLP1 INCENP GRIK4 TCP10L3 HAPLN2 CAMK2B FBXL15 NOP14 DDX51 TLX3 RTEL1 PSTPIP1 ICAM5
RGS20 IL26 NETO2 CD44 S1PR5 SECTM1 ADRA2C DEFA6 GBX2 DTNA EPM2A EXD3 YEATS4 NLGN1 CALCR PRDM11 THNSL1 OTULINL TEX41 RAD51B CCDC177 ESR1 TNFRSF14 CDH6 AZGP1P1
PPP2R2D MAPK11 MBP C14ORF56 OTUD7B TBX1 MORN1 GJB1 FABP2 TTLL5 GOLGA8G HPS1 RETREG3 KCTD3 BTN2A3P SIRT5 HOXB6 INPP1 SLC28A2 TEX28 NHLH2 NCAPH2 TBL3 BMP3 GNAT1
NCR1 HESX1 RPL18 KCNH1 CACNB1 TRIM3 ADM2 THSD4 CHRNB4 ABRAXAS2 PDCD6 PRKX SNRPA RPL21 SERPINF2 GRIN2D SGF29 RS1 SLCO5A1 ADARB1 NSMAF C14orf93 PGS1 HTR7P1 PLEKHH3

Down-regulated or lower (300):
ACKR2, ACTR10, ADAM8, ADAMTSL4, ADH7, ADPRH, ADRB2, AKAP5, AKT3, ALG8, ANKRD28, ANXA2P3, AOC3, APOL2, AQP6, ARHGAP1, ARID3B, ARMC9, ARMH3, ARSF, ASB1, ASH1L, ASIC1, ATG16L1, ATP1A2,
ATP6V0D1, AVPR1A, B4GALT6, BCO1, BMS1, BRMS1, BTD, BTG2, C6orf47, CACNA1F, CACTIN, CBY1, CCDC106, CCDC87, CCL1, CCNF, CCNT1, CCR4, CD177, CDC14A, CDC25A, CDK20, CDK7, CDKN2A, CDON,
CELF2, CENPO, CEP72, CFAP69, CHEK2, CHRNA2, CHRNA6, CHST3, CILP, CNGB3, CNNM1, CNP, COPS7B, COX10, CPM, CPN1, CPNE6, CRH, CRYBA1, CSF2, CSNK2B, CTF1, CTNS, CYP2R1, DCP1A,
DCTN5, DDAH1, DDRGK1, DELE1, DGKE, DIAPH1, DISC1, DNAJB12, DNAJC9, DNASE2, DPF3, DSTNP2, E2F6, EDAR, EDC3, EEF1AKMT3, EFHC2, EFS, EMC3, EMID1, ENOPH1, ERBB2, EXOG, EXOSC2, FAM204A,
FBXO22, FSCN3, FTSJ3, FZD2, GABRB2, GATAD2A, GCGR, GCHFR, GEMIN4, GGCX, GJB3, GLA, GLB1, GLE1, GNAS, GNAT2, GPR107, GPR75, GREB1L, GRM6, GSTA1, GTF2B, HAUS6, HDAC3, HELLS,
HNRNPDL, HOXC5, HSD17B3, HYI, IFNG, IGHMBP2, IKZF2, IL16, IL25, IL2RB, INTS14, ITGAE, ITPKC, KCNS3, KHSRP, KIAA0485, KIAA0753, KIFC3, KPNA1, KRT32, KRT38, KRT85, KYAT1, LGALS1, LGI1,
LMAN2L, LOC100129250, LOC100130354, LOC100507164, LOC100507284, LOC390940, LPA, LRRC49, LYN, MAN2B2, MAP3K20, MBD1, MCM3AP-AS1, MERTK, MIR622, MISP, MKRN1, MLYCD, MRPS14, MTHFSD, MTPAP, MYBBP1A, NAA80, NACA, NCAPG2,
NDUFA9, NDUFB2, NEDD4L, NFATC2IP, NFS1, NGF, NHLH1, NKAPD1, NPAT, NPC1, NPPB, NR4A1, ODAD2, OLFML3, OMP, OPLAH, OR1F2P, OR7A17, OS9, PCDHA3, PCIF1, PEX19, PGPEP1, PIGO, PIP5K1A,
PKNOX2, PLEKHA2, PLK3, PNLIP, POLR1F, POLR3K, PPP2CA, PPP5C, PRDM13, PRPF18, PRPF6, PSMA7, PSMB2, PSMB6, PSME3IP1, QPCTL, QTMAN, RALGDS, RBM39, RHBG, RNASEH2B, RNF111, RPGRIP1L, RPL30, RPL9,
RPS15A, RRAGB, SAP30L-AS1, SCIN, SCN10A, SCN7A, SDF2, SEC13, SERPINB7, SFSWAP, SIRAL2, SLC17A6, SLC24A2, SLC35C1, SLC35E1, SLC67A2, SLFN12, SMAD9, SMO, SON, SORBS1, SQSTM1, SRRM1, STAT6, STXBP6,
TADA3, TASOR, TEAD1, TESPA1, THOC1, THTPA, TIMM17A, TLCD3A, TMCO6, TMED7, TMEM43, TMEM80, TNFSF14, TNNI3K, TOP3A, TRAK2, TRAPPC3, TRPM6, TSG101, TSPY1, TTI1, TUBAL3, TXNRD2, TXNRD3, UBE2B,
UPK3B, USH1C, VCP, WASL, WFS1, WRAP53, WWC2, WWP2, ZBTB5, ZDHHC13, ZNF143, ZNF234, ZNF24, ZNF335, ZNF337, ZNF343, ZNF446, ZNF473, ZNF606, ZNF609, ZNF667, ZNF79, ZNF813, ZNRD2, ZXDC

Gene set: STK36 knockdown 96h HA1E
